Gene set: LJP005 HT29 24H-pelitinib-10
Species: Homo sapiens
Database: Enrichr library LINCS L1000 Chem Pert
Set type: genes differentially expressed after treatment with a drug or compound
Resource: https://clue.io/

Up-regulated or higher (55):
GABBR2 JCHAIN KYNU PHLDA1 HMOX1 HDGFL3 GPM6B CXCL2 TNPO1 EGR1 CXCL1 SPINT2 RAB29 DHRS2 TGFBI USP18 PDLIM5 ITGB3 CYP1B1 NPL PF4 AURKA CXCL8 HERC5 CCDC92
MFAP3L CRISPLD2 JMJD6 GLIPR1 GOLM1 NMRK1 CXCL3 TMEM260 KIF14 DAPK1 CDKN1A H2BC8 ERAP2 PTPRK NRG1 IGF2BP3 CTSL PLCB4 LAMA3 SNAPC1 ALDH1A3 PPBP RPS4Y1 BEX3 SORBS2
SPOCK1 LAMP1 FOSL1 ITGA6 TPST2

Down-regulated or lower (93):
AMIGO2, ARG1, ARHGDIB, ARID5B, ASPH, C3, CA12, CA2, CAMK2N1, CCL19, CD200, CD24, CDK1, CEACAM1, CLEC2B, COL15A1, COL3A1, CPB1, CPE, CPM, CRIP1, CXCL10, DCN, DDX21, DUSP6,
EDN1, EMP1, ESR1, FCGBP, FOXO1, GATA2, GLUD1, GOLT1B, GPC3, HES1, HEY1, HLF, HOXA5, IGFBP5, IGFBP7, KRT23, LOXL1, LUM, LYZ, MAOB, MCM2, MDK, MFAP5, MGP, MSH6,
MSRA, MXRA5, MYC, NET1, PCLAF, PEG10, PTGS2, RAB31, RECQL, RGCC, RPL10, S100A13, S100P, SCAND1, SCGB2A1, SCNN1A, SELENOP, SERPINA1, SLC39A6, SMAD7, SOX4, SPARCL1, SPON1, SPRY1, SST,
SULF1, TACSTD2, TCF4, TCIM, TFRC, TM4SF1, TMEM45A, TNS3, TOMM70, TOP2A, TOPBP1, TRIB1, UGDH, UGT2B28, WFDC2, WWTR1, XIST, ZMIZ1
